Gene set: LJP005 BT20 24H-NU-7441-10
Species: Homo sapiens
Database: Enrichr library LINCS L1000 Chem Pert
Set type: genes differentially expressed after treatment with a drug or compound
Resource: https://clue.io/

Up-regulated or higher (45):
CLU GSTA4 H2AC6 ALDH2 SEL1L3 TRAPPC6A MS4A3 IL1R2 REG1A TPP1 ACKR3 GPNMB NPC2 H1-2 PCCA LSS RPL31 CDK19 NDRG1 GNAI1 BCL6 H2BC5 MAN2B1 HMGCR RAP1GAP
CXCL5 COL21A1 RAB31 H3C10 FDFT1 CREG1 LAMP2 SERPINB4 PTGDS CHI3L1 PLEKHB1 CDKN1A BEX1 MXRA7 H2BC12 ATP6V0E1 GRN EDNRB HMGCS1 TSC22D3

Down-regulated or lower (53):
- KMO (kynurenine 3-monooxygenase)
- MYBPC1 (myosin binding protein C1)
- SORBS2 (sorbin and SH3 domain containing 2)
- PLAT (plasminogen activator, tissue type)
- VCAN (versican)
- TPM1 (tropomyosin 1)
- EREG (epiregulin)
- ATF5 (activating transcription factor 5)
- KRT18 (keratin 18)
- TSPAN4 (tetraspanin 4)
- EGFR (epidermal growth factor receptor)
- AZGP1 (alpha-2-glycoprotein 1, zinc-binding)
- PPP1R1A (protein phosphatase 1 regulatory inhibitor subunit 1A)
- PIP (prolactin induced protein)
- LPL (lipoprotein lipase)
- ATP1B1 (ATPase Na+/K+ transporting subunit beta 1)
- ALDH1A3 (aldehyde dehydrogenase 1 family member A3)
- DLC1 (DLC1 Rho GTPase activating protein)
- NT5E (5'-nucleotidase ecto)
- INHBA (inhibin subunit beta A)
- EIF5A (eukaryotic translation initiation factor 5A)
- APOD (apolipoprotein D)
- HLA-DQB1 (major histocompatibility complex, class II, DQ beta 1)
- SFN (stratifin)
- YWHAH (tyrosine 3-monooxygenase/tryptophan 5-monooxygenase activation protein eta)
- P2RX5 (purinergic receptor P2X 5)
- SERPINH1 (serpin family H member 1)
- CBR3 (carbonyl reductase 3)
- TAGLN (transgelin)
- FCER1A (Fc epsilon receptor Ia)
- AMIGO2 (adhesion molecule with Ig like domain 2)
- ANXA3 (annexin A3)
- PYCR1 (pyrroline-5-carboxylate reductase 1)
- FOSL1 (FOS like 1, AP-1 transcription factor subunit)
- FHL2 (four and a half LIM domains 2)
- LY6E (lymphocyte antigen 6 family member E)
- WNT5A (Wnt family member 5A)
- SLC5A6 (solute carrier family 5 member 6)
- RFC2 (replication factor C subunit 2)
- HLA-DQA1 (major histocompatibility complex, class II, DQ alpha 1)
- IER3 (immediate early response 3)
- AREG (amphiregulin)
- PAICS (phosphoribosylaminoimidazole carboxylase and phosphoribosylaminoimidazolesuccinocarboxamide synthase)
- NRIP1 (nuclear receptor interacting protein 1)
- MICAL2 (microtubule associated monooxygenase, calponin and LIM domain containing 2)
- CSRP1 (cysteine and glycine rich protein 1)
- MYBL2 (MYB proto-oncogene like 2)
- TEAD4 (TEA domain transcription factor 4)
- TM4SF1 (transmembrane 4 L six family member 1)
- GPRC5A (G protein-coupled receptor class C group 5 member A)
- DNM1L (dynamin 1L)
- CAVIN1 (caveolae associated protein 1)
- MCM3 (minichromosome maintenance complex component 3)
